dihydrostreptomycin-2237
Homo sapiens, Harmonizome dataset CMAP Signatures of Differentially Expressed Genes for Small Molecules

Set type: small molecule perturbation
Association: gene-small molecule associations by differential expression of gene following small molecule perturbation
Measurement: gene expression by microarray

Increased expression (100):
TRD, SEMA6D, CCDC57, SRPK3, TGFB2, YPEL1, CCZ1, GAD2, LDLRAD4, ARAP1, COPZ2, MRTFA, MTCP1, SPRY4, ARL4D, CAMK2B, ADAM12, SSX3, GPR137, ITIH2, MAFF, LAT2, H1-4, S100A8, NME5,
CYP2C9, MAPK7, RBMS2, NT5M, GSTP1, TNS1, KIF25-AS1, SNHG14, HCN2, GNG3, ADAM19, COL1A1, SLC9A3, SUGP1, KAT6A, RHBDL1, IGL, GGTLC1, NFKB2, NALF2, SPAG8, CDHR2, ZNF407, GABRG2, FBLN1,
DGCR2, HBEGF, RBM5, FAM76A, TRIM29, POU4F2, TFEB, OR1D2, CD248, MED25, FAM30A, FKRP, DEFA4, TRPM3, KCNAB3, ALDOB, CRTC1, TCF12, TFR2, PEG10, UPK2, PTCRA, DAPP1, ACRV1, GAS7,
CASP10, DGCR8, GSK3A, ITPKA, AP1S1, ZNF702P, TRPM8, RSPH14, DOK4, KEL, SH3BP2, IHH, PLEKHF1, EFR3B, MARK2, KCNMA1, USH2A, NAA80, MAOA, PFKFB2, PLCD1, IL11RA, EDN1, CFAP45, IFT27

Decreased expression (98):
- ABCA12 (ATP binding cassette subfamily A member 12)
- ADAP2 (ArfGAP with dual PH domains 2)
- ANKRD7 (ankyrin repeat domain 7)
- ARHGEF17 (Rho guanine nucleotide exchange factor 17)
- ARHGEF2 (Rho/Rac guanine nucleotide exchange factor 2)
- ATAT1 (alpha tubulin acetyltransferase 1)
- ATP6V0A4 (ATPase H+ transporting V0 subunit a4)
- BMP15 (bone morphogenetic protein 15)
- C14orf93 (chromosome 14 open reading frame 93)
- C21orf91 (chromosome 21 open reading frame 91)
- CCDC186 (coiled-coil domain containing 186)
- CCDC71 (coiled-coil domain containing 71)
- CD3D (CD3 delta subunit of T-cell receptor complex)
- CD83 (CD83 molecule)
- CDK3 (cyclin dependent kinase 3)
- CHML (CHM like Rab escort protein)
- COL9A2 (collagen type IX alpha 2 chain)
- CYP2R1 (cytochrome P450 family 2 subfamily R member 1)
- DOK5 (docking protein 5)
- DPY19L1P1 (DPY19L1 pseudogene 1)
- DYRK3 (dual specificity tyrosine phosphorylation regulated kinase 3)
- EGFL7 (EGF like domain multiple 7)
- ERCC6 (ERCC excision repair 6, chromatin remodeling factor)
- FADS2 (fatty acid desaturase 2)
- FHIP2B (FHF complex subunit HOOK interacting protein 2B)
- FOXN2 (forkhead box N2)
- GABRB2 (gamma-aminobutyric acid type A receptor subunit beta2)
- GADD45G (growth arrest and DNA damage inducible gamma)
- GJA9 (gap junction protein alpha 9)
- GNG4 (G protein subunit gamma 4)
- GPR143 (G protein-coupled receptor 143)
- GTF2A1 (general transcription factor IIA subunit 1)
- GTF2H3 (general transcription factor IIH subunit 3)
- H3C2 (H3 clustered histone 2)
- H3C6 (H3 clustered histone 6)
- HIRA (histone cell cycle regulator)
- HMG20A (high mobility group 20A)
- IFT54 (intraflagellar transport 54)
- IPO8 (importin 8)
- IQSEC2 (IQ motif and Sec7 domain ArfGEF 2)
- IRF2BP1 (interferon regulatory factor 2 binding protein 1)
- ITGA3 (integrin subunit alpha 3)
- KCNS1 (potassium voltage-gated channel modifier subfamily S member 1)
- KDM8 (lysine demethylase 8 (putative))
- KLHL25 (kelch like family member 25)
- KRI1 (KRI1 homolog)
- LINC03124 (long independently transcribed non-coding RNA 3124)
- LOC390998
- LSM14B (LSM family member 14B)
- MAGEB2 (MAGE family member B2)
- MED9 (mediator complex subunit 9)
- MMP2 (matrix metallopeptidase 2)
- MPHOSPH8 (M-phase phosphoprotein 8)
- MST1 (macrophage stimulating 1)
- MT1HL1 (metallothionein 1H like 1)
- MVP (major vault protein)
- NEUROD4 (neuronal differentiation 4)
- NPFFR1 (neuropeptide FF receptor 1)
- NSD1 (nuclear receptor binding SET domain protein 1)
- NXPE3 (neurexophilin and PC-esterase domain family member 3)
- ODAD2 (outer dynein arm docking complex subunit 2)
- PAIP2B (poly(A) binding protein interacting protein 2B)
- PCOTH (prostate and testis expressed opposite C1QTNF9B and MIPEP)
- PEX26 (peroxisomal biogenesis factor 26)
- PHEX (phosphate regulating endopeptidase X-linked)
- PIGN (phosphatidylinositol glycan anchor biosynthesis class N)
- PLA2G3 (phospholipase A2 group III)
- PLA2G4C (phospholipase A2 group IVC)
- PODNL1 (podocan like 1)
- POM121 (POM121 transmembrane nucleoporin)
- PREX2 (phosphatidylinositol-3,4,5-trisphosphate dependent Rac exchange factor 2)
- QPCTL (glutaminyl-peptide cyclotransferase like)
- RAB40C (RAB40C, member RAS oncogene family)
- RAD54L2 (RAD54 like 2)
- RCBTB2 (RCC1 and BTB domain containing protein 2)
- RHPN1-AS1 (RHPN1 antisense RNA 1)
- RIN2 (Ras and Rab interactor 2)
- SEC14L5 (SEC14 like lipid binding 5)
- SERPINE2 (serpin family E member 2)
- SGCG (sarcoglycan gamma)
- SLC17A5 (solute carrier family 17 member 5)
- SLC43A1 (solute carrier family 43 member 1)
- SLC47A1 (solute carrier family 47 member 1)
- SPON2 (spondin 2)
- STAB2 (stabilin 2)
- STX1A (syntaxin 1A)
- TGFB1I1 (transforming growth factor beta 1 induced transcript 1)
- TMEM8B (transmembrane protein 8B)
- TMLHE (trimethyllysine hydroxylase, epsilon)
- TRMT2B (tRNA methyltransferase 2B)
- TRPC5 (transient receptor potential cation channel subfamily C member 5)
- TSPAN2 (tetraspanin 2)
- TUBA3C (tubulin alpha 3c)
- UNC119 (unc-119 lipid binding chaperone)
- VASH2 (vasohibin 2)
- WNT10B (Wnt family member 10B)
- ZNF204P (zinc finger protein 204, pseudogene)
- ZNF286A (zinc finger protein 286A)
